Organism: Homo sapiens
Source: Harmonizome dataset Tahoe Therapeutics Tahoe 100M Perturbation Atlas
Set type: drug perturbation
Association: gene-drug perturbation associations by differential expression of gene following drug perturbation
Measurement: gene expression by RNA-seq

Increased expression (100):
NDRG1, FTL, IGFBP3, ITGA2, ERRFI1, TRIO, LAMB3, CTNNB1, DUSP10, WSB1, DSPP, PABPC1, RPL23, ABL2, EZR, ELL2, PLEC, HIF1A, PRRC2C, APP, HSPA5, SPTBN1, RPS4X, YWHAZ, SOX4,
SMURF1, BCL2L1, FLNB, NEDD4L, KLF6, SEMA3B, VGLL3, YWHAG, RACK1, DST, ENO1, RPLP1, LMO7, ABTB2, NR3C2, B4GALT5, MYO5B, HSPA8, NR3C1, EIF3A, NRIP1, UPP1, BHLHE40, EPS8, SPSB1,
TM4SF1, ARRDC3, STAT3, EGFR, PLOD2, FBXO32, UBAP2L, RPS29, BASP1, FUS, TXNIP, MACF1, HNRNPH1, JUN, MORF4L2, MT2A, EIF1, FNBP1L, MKI67, GPRC5A, AHNAK2, TUFT1, RPS19, RPS27, ELF3,
DYNC1H1, TJP1, USP53, SDC4, ACTN1, PPARG, CALR, RPS3, ZBTB38, IFI27, MAP4K4, ANXA1, AFF4, AGO2, TOP1, KRT18, TPT1, S100A10, ESRP1, SH3KBP1, TMSB10, DCBLD2, HSP90AB1, YBX1, HNRNPU

Decreased expression (100):
FN1, LPP, FNDC3B, POTEF, LIMCH1, ASPH, ZFP36L1, SLC5A3, PDLIM5, GAPDH, VCL, NAMPT, P4HB, GOLGA4, S100A6, PGK1, AP3B1, SEC24D, EFNA5, EIF4G2, ARHGAP20, FAM3C, ACTG1, F3, PLSCR1,
CD47, CCND1, CTSD, RAI14, LOC112694756, TAPBP, TMEM263, HERC5, RCOR1, RHOA, ADAM9, VEGFA, PTK2, UBC, DSTN, FUT8, HMGA1, GFPT1, TTC3, CRABP2, SETD5, MAML2, TFG, CDC50A, SCFD1,
WARS1, SLMAP, GNAS, MRPS6, SLC20A2, ADAR, STRN3, SLC34A2, PKM, ANXA2, ATP5F1B, ZSWIM6, MCU, CD46, PARP14, MAP3K13, ATP11A, RBPJ, LGALS3BP, CNOT2, RIGI, UBA6, EPCAM, OAS3, SSBP2,
TPM4, SAMD4A, RPLP0, MYH9, LY6E, KRT8, SPATS2L, PRRC1, CCNG2, HNRNPA1, HSP90AA1, DDX60, CCNL1, ZNF207, SP100, DDX60L, RBMS3, TBL1XR1, GOLT1B, FOSL1, MON2, PPP1R15B, ARF4, PALLD, MSMO1

Gene set: (R)-Verapamil (hydrochloride)_NCI-H2347
(R)-Verapamil (hydrochloride) perturbation in NCI-H2347 cell line (Tahoe Therapeutics)
